Gene set: AA-24-EN31_1uM
Species: Homo sapiens
Database: Harmonizome dataset NIBR DRUG-seq U2OS MoA Box Gene Expression Profiles
Description: Dose=1uM, (5R,8S)-N-[(3S)-1-(cyclopropylamino)-1,2-dioxohexan-3-yl]-7-[(2S)-2-[[(2S)-3,3-dimethyl-2-[[(2S)-1-propan-2-ylpiperidine-2-carbonyl]amino]butanoyl]amino]-3,3-dimethylbutanoyl]-10,10-dimethyl-7-azadispiro[3.0.45.14]decane-8-carboxamide (Novartis, 25258268)
Link: https://pubchem.ncbi.nlm.nih.gov/compound/25258268
Set type: drug perturbation
Association: gene-drug perturbation associations by differential expression of gene following drug perturbation
Measurement: gene expression by RNA-seq

Increased expression (1):
RACK1

Decreased expression (1):
JPT1
